GNL3
Homo sapiens, CM4AI KOLF21J CRISPRi Gene Perturbation Atlas, Harmonizome

Up-regulated genes (219):
CDK12, PCNX3, TEX53, MAG, MAPK10, EPHB3, FUT6, OSTN, CST11, P2RY2, PLET1, INSC, SIX3, UCP3, HRG, CST7, PRR15L, CIB3, HAMP, FOXS1, CYSLTR1, ALK, PDZD9, ADORA3, DLX4,
TMEM229A, NKX6-2, NAT16, EFR3B, CTSW, TSPAN11, ZNF814, ISLR2, CHRNA6, GPR137B, TMEM121, TEX52, RAX, CD5, OR52P1, APOBEC3H, ZNF648, GCKR, ATP5F1B, ACOX2, MMP12, WDCP, MAGEA3, TMT1B, DNAAF6,
NT5C1B, IL1A, H1-6, CASP4, ARL11, ZNF416, ASB12, CNTF, PIK3AP1, DMP1, SYN3, ATP5F1A, H2BC26, CYP1A1, C2CD4B, MAGEC3, SMIM43, HES2, CHST5, TSEN54, KCNS1, SLC5A9, PROX2, VEGFD, FOXD1,
KLLN, HPR, LGALS2, SRRM2, P2RY6, HBEGF, APOF, GOLGA8H, SMIM28, SMPDL3A, DERPC, LRRC71, PKD2L1, GJA4, ZNF556, ST3GAL6, HNF1B, CREBZF, RHOXF2, GLIS1, CAMK2A, XPNPEP2, LMOD2, PRDX4, VN1R2,
TFB2M, SORT1, CALHM2, BORCS6, GBX2, ACOT12, ATP6V0D1, LRRC3C, UGT2B7, PSMD6, TPPP3, PLSCR5, SLC16A5, ART1, CXCL2, ATP5IF1, NHEJ1, BTBD9, C1orf146, CHADL, SLC16A6, FAM25G, RCVRN, ZNF593OS, F8A1,
SH3D19, LHX5, FGF7, C11orf96, H4C12, NR2F2, SRL, KCNA5, BSX, KLRF1, CTRC, CSGALNACT2, DOK7, ACOT1, KCNF1, MYADML2, SPATA31G1, FAABTP, APOC4, LMOD3, C11orf16, ANXA10, ABHD1, CYS1, SNTN,
ERCC2, ELAVL4, TLE7, TTC9B, RASA4, PKP1, TRIM50, SRD5A2, KRT15, GLUD2, VWC2L, CD79A, CABYR, PRSS57, GJD2, QTMAN, ARSF, CA7, FAM120B, DRC1, KCNQ4, PHF10, KCNA1, NPR3, PCDHGB2,
OXGR1, OR52E5, CCL18, FAM90A26, CPHXL, FCER2, LYLDT1, EPO, KCNIP3, FGR, PIGZ, CARD14, LOC102723971, LRRN4, POLR2J, CPSF4L, MPO, SHISA8, AOPEP, OR4D1, GP1BA, AKR1B15, PCDHB9, ANKRD49, CCN5,
ACKR1, DMRTC1, TULP3, STX11, MGAT4D, LGALS4, MMAB, GPRC5B, PADI4, MAP3K7CL, LRRC38, MLANA, TAS2R1, SLC22A11, GNAT3, DEFB134, KIF12, NPB, ATP6V0B
